# GSE158834 1 V 5 PALMITIC ACID HUMAN

Organism: Homo sapiens
Source: Enrichr library RummaGEO DrugPerturbations 2025
Set type: genes differentially expressed after treatment with a drug or compound
Resource: https://rummageo.com/

Up-regulated or higher (1642):
AAK1 ABCB1 ABCC1 ABCC4 ABCD2 ABCG2 ABHD15 ABHD17C ABHD3 ABL1 ABLIM1 ABRACL ACAA2 ACBD5 ACER3 ACO1 ACTR2 ACTR3 ACVR1C ADAMTS1 ADAMTS6 ADCY6 ADCY9 ADD1 ADD2
ADGRE5 ADGRG6 ADGRL2 ADNP2 AFAP1L1 AFF4 AFTPH AGAP1 AGFG1 AGL AGO1 AGO2 AGPAT2 AGPS AGTRAP AK1 AKAP11 AKAP12 AKIRIN1 ALG8 AMER2 AMOTL1 ANKRD29 ANKRD34B ANKRD44
ANKS1A ANO6 ANO7 ANP32A ANP32E ANXA11 AP5B1 APBB1 APOBEC3B APPL1 ARAP2 ARCN1 ARF4 ARFGEF1 ARHGAP10 ARHGAP17 ARHGAP21 ARHGAP29 ARHGAP32 ARHGAP40 ARHGEF10L ARHGEF12 ARHGEF16 ARHGEF17 ARHGEF2
ARHGEF26 ARHGEF28 ARHGEF40 ARHGEF5 ARID1B ARID2 ARID3A ARID5B ARL15 ARL6IP5 ARPC2 ARSJ ASAP2 ASB18 ASPNAT ASXL3 ATAD3B ATN1 ATOH8 ATOSA ATP11A ATP11C ATP13A3 ATP5PF ATP6V1H
ATP7A ATP7B ATP8B2 ATXN1 AUTS2 B2M B3GLCT B3GNT3 B3GNT5 BACH2 BAG2 BAHCC1 BAHD1 BARX2 BASP1 BATF3 BAZ1A BAZ2A BAZ2B BBS9 BBX BCAN BCCIP BCL10 BCL11A
BCL2 BCL3 BCL9L BCOR BDNF BDP1 BEND4 BEND7 BEX2 BEX4 BHLHE41 BIRC6 BLMH BLTP2 BMF BMP3 BMP7 BMPR1A BMPR2 BNC2 BNIP2 BPTF BRD10 BRINP3 BRIP1
BRME1 BSPRY BTBD3 BTG3 BTN2A2 BUB1B BUB3 C14orf132 C17orf58 C1orf21 C2CD2L C2CD3 C2CD4C C2orf72 C5orf63 C6orf132 C8orf34 CA2 CA8 CABLES1 CACNB4 CADPS2 CALD1 CAMK2N1 CAMSAP1
CAMTA1 CAP1 CAPRIN1 CAPZA2 CAPZB CARD6 CARMIL1 CASK CASP7 CASP8 CASZ1 CAV1 CAV2 CBARP CBFB CBL CBR1 CBR3 CC2D1A CC2D2A CCDC102A CCDC120 CCDC186 CCDC50 CCDC68
CCDC69 CCDC9B CCL16 CCL22 CCND1 CCNI CCT4 CCT8 CD24 CD2AP CD9 CDC123 CDC40 CDC42BPA CDCA7L CDH12 CDK11B CDK12 CDK17 CDKL2 CDKN1B CDS2 CDX2 CDYL2 CEBPA
CELF2 CENPK CEP104 CEP135 CEP350 CEP44 CEP95 CERS6 CFAP20DC CFH CHAF1A CHCHD3 CHD4 CHD7 CHML CHMP1B CHMP4C CHN1 CHPF2 CHST15 CHUK CIP2A CIROZ CISD2 CISD3
CKAP4 CLASP1 CLCN4 CLCN5 CLIC1 CLINT1 CLPX CLSTN1 CLTC CMTM3 CMTM4 CMTM6 CNKSR3 CNOT1 COA7 COBL COBLL1 COL12A1 COL4A4 COL6A5 COMMD3-BMI1 COMMD7 COPB2 COPS2 CORIN
CORO2B COX11 CPEB2 CPEB4 CPPED1 CREB1 CREB5 CREBBP CRIM1 CRLF3 CSNK2A2 CSRNP3 CTBP2 CTIF CTNNA1 CTSV CUEDC1 CUL1 CUL3 CUX1 CXADR CXXC5 CYBRD1 CYP26A1 DACH1
DACT1 DAPK1 DAPK3 DBNDD1 DBNDD2 DCAF13 DCAF16 DCAF6 DCDC2 DCK DCLK2 DCUN1D1 DDAH1 DDHD2 DDX46 DENND11 DENND1B DENND4C DFFA DFFB DGKH DHRS3 DHX32 DIAPH1 DIP2B
DIPK1B DIRAS1 DIXDC1 DKK3 DLG1 DLG5 DLX2 DMD DMRT3 DMXL2 DNAJC15 DOCK4 DOCK8 DOCK9 DONSON DPEP2 DSC3 DSE DSG2 DSPP DST DTNA DTX3L DUSP16 DUSP4
DUSP5 DUSP6 DUSP8 DUT DVL1 DYM DYNC1I2 DYNLT3 DYRK1A DYRK2 DZIP1 E2F2 E2F3 E2F5 ECD ECHDC1 ECPAS ECT2 EDA EDARADD EDIL3 EDNRA EEF1E1 EFR3A EGLN2
EIF4E EIF4E3 EIF4G1 EIF4G3 ELAVL1 ELAVL2 ELF4 ELL3 ELOF1 ELOVL6 EMILIN2 EMP2 EMSY ENAH ENC1 ENKD1 ENOX1 EPAS1 EPB41L1 EPB41L2 EPB41L3 EPB41L4A EPCAM EPHA2 EPHA6
EPHA7 EPM2AIP1 EPS15 ERAP2 ERBB2 ERBIN ERC1 ERC2 ERCC6L2 ERICH5 ERO1B ERRFI1 ESCO1 ESRP2 ESRRG ETAA1 ETV1 ETV5 EXOC1L EXOC6B EXOSC10 EXT2 EYA4 F12 F2R
F2RL1 FA2H FAIM FAM111B FAM120A FAM135A FAM163B FAM168A FAM171A1 FAM184A FAM199X FAM209A FASTKD1 FAT4 FAXC FBH1 FBRS FBXL16 FBXO3 FBXW11 FCHO2 FFAR1 FGF10 FGF13 FGF9
FHOD1 FILIP1 FIRRM FKBP5 FLII FLOT1 FLT1 FMN2 FMNL2 FNIP2 FOXA1 FOXD2 FOXF2 FOXK1 FOXO1 FOXP1 FOXP2 FOXP4 FOXQ1 FRMD4B FSBP FST FURIN FYCO1 FZD5
FZD6 FZD7 GALNT3 GALNT6 GAPVD1 GART GATA2 GATA6 GDF7 GDPD1 GEMIN6 GFI1 GGH GJB2 GJB7 GK GLI3 GLIS2 GLIS3 GLRX GLRX3 GLT8D2 GMIP GMPR GMPS
GNA13 GNA14 GNAI1 GNAL GNAQ GNB1 GNB4 GNG10 GNL3L GOLGA2 GOLGA4 GOLIM4 GOLM1 GOLPH3 GORASP2 GPATCH8 GPD2 GPM6B GPR153 GPR161 GPRC5A GPRIN3 GPSM1 GREB1L GSE1
GSK3B GSPT1 GSR GTF2E2 GTF2IRD1 GTF3C1 GTF3C4 GTPBP2 GUCA1ANB-GUCA1A GUCY1A1 GUCY1B1 GULP1 HAUS1 HBS1L HDAC1 HDAC2 HDAC5 HDAC7 HDAC8 HDGF HDGFL2 HDLBP HEBP2 HECA HEG1
HELZ HERC3 HEY1 HID1 HIP1 HIPK2 HIVEP1 HIVEP2 HLA-DQB2 HLA-DRB3 HLTF HMGA2 HMGB1 HNRNPD HNRNPF HNRNPH2 HNRNPLL HNRNPR HOMER1 HOOK1 HOOK3 HOXA1 HOXA11 HOXA2 HOXB9
HOXC10 HOXC8 HOXD11 HOXD8 HPGD HSD17B11 HSD17B12 HSPA14 ID1 ID2 ID3 IFIH1 IFNGR2 IGF1R IGF2BP1 IGF2BP2 IGF2BP3 IGFBPL1 IGSF3 IL13RA2 IL17D IL6R IL6ST INAFM2 INAVA
INPP4B INPPL1 INTS13 INTS6 INTS8 IPO8 IQCJ-SCHIP1 IRF2BPL IRF3 IRS1 ISOC1 ITCH ITGA1 ITGA5 ITGAV ITGB3 ITPKB ITPR2 ITPR3 ITPRID2 ITPRIP ITSN1 ITSN2 JADE1 JADE2
JAZF1 JHY JPH3 KALRN KARS1 KAT2B KAT6B KATNAL1 KBTBD2 KCMF1 KCNA2 KCNB2 KCNG3 KCNH2 KCNH8 KCTD1 KCTD12 KDM1A KDM2B KDM3B KDM5B KDM6B KDM7A KDSR KIAA0040
KIAA0319 KIAA1549 KIF13A KIF16B KIF1B KIF2A KIF5B KIF5C KIFBP KIFC3 KIRREL1 KIT KLF12 KLF13 KLF16 KLF3 KLF9 KLHL13 KLHL14 KLHL17 KLHL23 KLHL5 KLHL8 KMT2A KMT2C
KMT2E KNSTRN KPNA3 KPNA5 KPNB1 KRT19 KRT222 KSR1 L3MBTL3 LAMA4 LARP1 LASP1 LATS2 LDLRAD4 LEPROT LGALSL LGR4 LHFPL2 LHFPL6 LHX2 LHX4 LIG4 LIMK1 LIN28B LIN54
LINGO1 LITAF LMX1B LNPEP LNX1 LNX2 LONRF3 LPAR1 LRCH1 LRCH2 LRFN1 LRP10 LRP12 LRP2 LRRC1 LRRC34 LRRC37B LRRC4 LRRC59 LRRFIP1 LSM14A LTN1 LXN LYN LYPD1
LZTS2 MACROH2A1 MAFG MAGEF1 MAGI3 MALT1 MAML2 MAML3 MAMLD1 MAN1A1 MAOA MAP1LC3A MAP3K10 MAP3K21 MAP3K5 MAP3K8 MAP4 MAP4K3 MAP7 MAP7D1 MAPK9 MAPKAP1 MAPKAPK3 MAPRE1 MARCHF9
MARCKS MARK1 MARK4 MATCAP2 MAVS MBNL1 MBNL2 MBOAT2 MCC MCF2L MCM3AP MCMBP MCTP2 MCU MDC1 MDGA2 MECOM MED12L MED13 MED22 MEF2A MEIS2 MELK MFAP2 MFSD6
MIA3 MID2 MIER3 MINDY2 MINDY3 MLKL MLLT10 MLLT3 MLLT6 MMADHC MMP1 MMP15 MOB3B MOB4 MORC2 MORF4L2 MOSMO MPLKIP MPP2 MPP3 MPP7 MPZ MPZL1 MPZL2 MRAS
MROH1 MRPL50 MRPS10 MSANTD3 MSH2 MSI1 MSI2 MSL1 MSL3 MTA3 MTDH MTF2 MTMR1 MTRF1L MTSS1 MTSS2 MUSK MXI1 MYADM MYB MYBL2 MYCL MYEF2 MYH14 MYO10
MYO18A MYO1B MYO5A NAA15 NAALAD2 NACC2 NAV1 NBEAL1 NBR1 NCAM1 NCAPD3 NCBP1 NCKAP1 NCOA1 NCOA2 NCOA7 NCR3LG1 NCS1 NDFIP2 NDRG3 NDST1 NDUFAB1 NDUFAF2 NECTIN2 NECTIN3
NEDD4L NEO1 NETO2 NEXN NF1 NFATC1 NFATC4 NFE2 NFIA NHS NHSL3 NIBAN2 NKIRAS1 NMT2 NOG NOL4 NOL4L NOTCH2 NPEPPS NPTX1 NPY5R NR2F1 NR2F6 NR3C1 NR3C2
NR4A3 NRG4 NRIP1 NRP1 NSD2 NSD3 NSMCE2 NT5C1A NUAK1 NUMA1 NUP153 NUP155 NXPE3 OAS3 OAT OCLN OPTN OR6C6 ORAI2 OSBPL10 OSBPL2 OSBPL3 OSMR OSTM1 OSTN
OTULIN OXR1 PABPC4L PACSIN3 PAG1 PALLD PALM2AKAP2 PALS2 PAN3 PANK4 PAPSS2 PARP14 PARP8 PARP9 PARPBP PAX6 PAXBP1 PAXIP1 PBX1 PBX2 PBX3 PCDH7 PCDHA10 PCGF2 PCGF3
PCGF5 PCLAF PCNT PDE10A PDE3B PDE4A PDE4D PDE5A PDE7A PDE8A PDGFC PDK4 PDLIM1 PDLIM3 PDLIM5 PDS5A PDS5B PDXDC1 PDZD4 PDZD8 PELI2 PFDN1 PGM2L1 PGR PHACTR2
PHF13 PHF19 PHF2 PHF21A PHF21B PHF8 PHLDB2 PHLPP1 PHOSPHO2 PHTF1 PIAS2 PIBF1 PICALM PIGN PIGU PIK3AP1 PIK3C2A PIK3C3 PIK3CB PIK3R4 PIP4K2A PITPNC1 PJA1 PKIB PKN1
PKP4 PLA2G12A PLA2G4A PLAC1 PLCH1 PLCL1 PLCL2 PLCXD2 PLEKHA2 PLEKHA6 PLEKHA7 PLEKHG1 PLEKHG2 PLEKHH2 PLP2 PLS1 PLXNA2 PM20D1 PM20D2 PMEPA1 PMP22 POLK POMT1 POPDC3 POU3F2
PPA1 PPARG PPARGC1B PPFIA3 PPIC PPIP5K2 PPL PPM1G PPM1K PPM1L PPP1R26 PPP1R3D PPP1R9B PPP2CA PPP2R1B PPP2R2C PPP2R2D PPP3CA PPP4R1 PPP6C PRDM10 PRDM16 PRDM6 PRELID2 PRELID3B
PRKCD PRKCE PRKCH PRKD3 PRNP PROCR PROS1 PROSER2 PRPS2 PRR14 PRR15 PRR15L PRRG1 PRRG4 PRSS12 PRSS23 PRTG PRXL2A PRXL2C PSMA3 PSMC2 PSMD2 PSME3 PSME4 PSMG1
PSTPIP2 PTBP3 PTCH1 PTGR3 PTPN12 PTPN14 PTPN3 PTPN9 PURG PWWP2B PWWP3A PXDC1 PXDN PXMP4 PYDC1 QKI QPCT QRFPR QRSL1 R3HDM1 RAB11A RAB11FIP2 RAB12 RAB1A RAB27A
RAB27B RAB29 RAB31 RAD18 RAD23B RAI1 RAI14 RAI2 RALB RALGAPA2 RAP1GAP2 RAP1GDS1 RAPGEF2 RAPGEF4 RAPGEF5 RAPGEF6 RAPH1 RARB RARG RASAL2 RASGRF2 RASL11A RASSF2 RASSF3 RAVER2
RB1 RBM15 RBM20 RBM24 RBM27 RBM41 RBM47 RBM7 RBMS1 RBP7 RBPJ RBPMS2 RCAN1 RDX REEP5 REL RELT REPIN1 RERE REST RFC3 RFFL RFK RFX5 RFX6
RFX7 RFXAP RGL2 RGPD1 RGS12 RHOBTB1 RHOBTB3 RHOU RHPN2 RIPOR1 RMC1 RNASE12 RNASEH2A RNF128 RNF138 RNF145 RNF182 RNF207 RNF213 RNF214 RNF43 RNF8 ROCK1 ROCK2 RORA
RPP30 RPRD1A RPRM RRAGD RREB1 RRP1B RSBN1L RTKN RTL8B RTN4RL2 RTTN RUNX2 RXRA SAAL1 SALL1 SALL3 SAMD1 SAMD11 SAMD4A SAMD9 SAPCD2 SASH1 SATB1 SATB2 SBF2
SCAMP1 SCD5 SCML2 SCRN1 SCTR SDC1 SDC4 SEC14L1 SEC14L2 SEC23B SEC24A SEC24B SECISBP2L SELENOT SEMA3A SEMA3C SEMA3D SEMA4C SEMA4D SEMA6A SENP2 SEPHS1 SEPTIN11 SEPTIN3 SEPTIN9
SERPINB1 SERPINB6 SERPINB9 SERTAD4 SETBP1 SETD2 SETD6 SETD7 SETX SF3B1 SF3B3 SFMBT1 SFT2D1 SFXN1 SFXN3 SFXN4 SGCE SGMS2 SGPP2 SGTB SH3BP4 SH3RF1 SH3RF3 SHB SHLD2
SHOX2 SHPRH SHROOM3 SHTN1 SIM1 SIMC1 SIRPA SKA2 SKAP2 SKIDA1 SKIL SKOR1 SLAIN2 SLC16A2 SLC16A7 SLC17A5 SLC1A1 SLC22A23 SLC25A12 SLC25A24 SLC25A32 SLC27A2 SLC2A12 SLC36A4 SLC37A1
SLC39A6 SLC39A7 SLC39A8 SLC45A3 SLC46A3 SLC4A7 SLC9A7 SLC9D1 SLCO4C1 SLCO5A1 SLIT2 SLITRK3 SLITRK5 SLK SLMAP SLTM SMAD1 SMAD2 SMAD3 SMAD6 SMAD7 SMAD9 SMAP1 SMARCA1 SMARCA2
SMARCA4 SMARCC1 SMC3 SMG7 SMIM30 SMIM44 SNAP23 SNRNP27 SNX12 SNX16 SNX2 SNX25 SNX3 SNX30 SNX33 SNX4 SOBP SOCS5 SOCS6 SON SORBS2 SORT1 SOS1 SOWAHA SOWAHC
SOX12 SOX2 SPAG1 SPAG5 SPART SPATS2L SPC25 SPCS2 SPEG SPHK1 SPIRE1 SPOCK3 SPRED2 SPSB1 SPTB SPTBN1 SQOR SRC SRGAP1 SRPK2 SSBP2 SSX2IP ST3GAL2 ST3GAL5 ST3GAL6
ST6GAL1 ST6GALNAC6 STAG2 STAM STAMBPL1 STARD9 STAT1 STAT5B STAU2 STEAP2 STEAP3 STIM1 STK24 STK4 STOM STOX2 STRADB STRBP STRN STX3 STX7 SUMO2 SUPT20H SUSD1 SUSD4
SUZ12 SVIL SWAP70 SYDE2 SYK SYNCRIP SYNJ2 SYT12 SYTL5 TAB2 TAB3 TACC3 TANC1 TANC2 TAOK1 TAPBP TARDBP TATDN2 TBC1D1 TBC1D30 TBC1D4 TBC1D9 TBL1XR1 TBX1 TBX18
TCEA1 TCEAL1 TCEAL6 TCF12 TCF24 TCF7 TCF7L1 TCF7L2 TCOF1 TDRD7 TEAD2 TENT5A TES TET1 TET2 TET3 TEX11 TEX15 TEX2 TEX30 TFAP2A TFCP2L1 TFE3 TFRC TGFA
TGFBI TGFBR2 TGFBR3 TGFBRAP1 TGIF2 TGM2 THRB TIMM23 TIPARP TJP1 TLCD4 TLK2 TLN1 TLX1 TLX3 TM9SF2 TMBIM1 TMED7 TMEM108 TMEM123 TMEM126B TMEM132E TMEM170B TMEM185A TMEM243
TMEM245 TMEM33 TMOD1 TMOD3 TMSB15B TNFRSF11A TNFRSF1A TNIK TNK2 TNKS2 TOP1 TOPBP1 TP53BP1 TP53BP2 TP53I11 TP53INP2 TP73 TPBG TPD52 TPD52L1 TPGS2 TPM1 TPM4 TPX2 TRABD2A
TRAF3 TRAF3IP2 TRAK1 TRAM1 TRAPPC8 TRIB2 TRIM14 TRIM2 TRIM38 TRIM46 TRIM56 TRIM6-TRIM34 TRIM8 TRIO TRIP10 TRIP12 TRMT11 TRMT61B TRO TRPA1 TRPC3 TRPS1 TRRAP TSC22D4 TSHZ1
TSKU TSLIG3A TSPAN12 TSPAN13 TSPAN14 TTC39A TTC39C TUBB4A TUBGCP4 TUSC1 TUT4 TUT7 TXNDC9 TXNL1 TYW2 U2AF1 UAP1L1 UBA2 UBA3 UBE2D3 UBE2E1 UBE2E3 UBE2J1 UBE2K UBE2Q1
UBE2Q2 UBE2R2 UBE4B UBL3 UBL4A UBQLN1 UBR5 UGP2 UIMC1 UMAD1 UPRT USF3 USP12 USP24 USP27X USP28 USP3 USP32 USP37 USP7 UTRN VAMP7 VANGL2 VAV2 VAV3
VBP1 VCAN VEZF1 VGLL2 VGLL3 VLDLR VMA21 VOPP1 VPS13A VPS13D WAC WASF3 WDFY3 WDR41 WDR45 WDR76 WIPF1 WIPF2 WIPF3 WIZ WLS WNK3 WNT11 WNT5A WRNIP1
WWC2 WWP1 WWTR1 XPO1 XPO4 YAP1 YEATS2 YIPF6 YOD1 YPEL3 YTHDC2 YWHAB YWHAZ ZBTB16 ZBTB2 ZBTB38 ZBTB4 ZBTB7A ZBTB7B ZBTB7C ZBTB8A ZC3H11A ZC3H15 ZC3HAV1 ZCCHC2
ZDHHC19 ZDHHC20 ZDHHC23 ZDHHC9 ZEB1 ZEB2 ZFAT ZFHX3 ZFHX4 ZFP91 ZFPM2 ZHX1 ZHX2 ZIC5 ZIK1 ZMIZ1 ZMPSTE24 ZMYM2 ZMYM3 ZMYM5 ZNF100 ZNF106 ZNF148 ZNF212 ZNF217
ZNF236 ZNF254 ZNF275 ZNF276 ZNF334 ZNF367 ZNF429 ZNF43 ZNF440 ZNF516 ZNF518A ZNF518B ZNF563 ZNF592 ZNF595 ZNF608 ZNF609 ZNF618 ZNF639 ZNF652 ZNF66 ZNF671 ZNF700 ZNF726 ZNF730
ZNF761 ZNF792 ZNF808 ZNF81 ZNF813 ZNF821 ZNF827 ZNF85 ZNF878 ZNF883 ZNF91 ZNF93 ZNRF2 ZSCAN12 ZSWIM4 ZYG11A ZYX

Down-regulated or lower (1244):
AAAS, AACS, AARS1, ABCB6, ABHD14B, ABHD16A, ABHD4, ABITRAM, ABR, ABRAXAS1, ABTB3, ACACB, ACAD10, ACADS, ACADVL, ACO2, ACOT2, ACYP1, ADAMTS13, ADAMTS17, ADCK1, ADGRF1, ADIPOR2, ADM2, ADPGK,
ADPRM, ADPRS, ADRB2, ADSL, AFF2, AGK, AGPAT5, AHCY, AHCYL1, AHSA1, AIFM2, AIM2, AKAP10, AKAP17A, AKR1A1, AKR7A2, ALDH1B1, ALDH2, ALDH4A1, ALDH5A1, ALDH6A1, ALDH9A1, ALDOC, ALG2, ALKBH5,
AMN1, ANAPC16, ANAPC5, ANGEL2, ANKFY1, ANKRD46, AP3B2, AP3M2, APEX1, APOBEC3C, AREL1, ARFGAP2, ARFRP1, ARHGAP44, ARHGDIG, ARL6IP1, ARMCX2, ARRDC4, ASAH1, ASF1B, ASIC1, ASMTL, ASNS, ATF3, ATF4,
ATF5, ATG14, ATG7, ATP10A, ATP5F1B, ATP5MC2, ATP5MJ, ATP5PD, ATP6V1E1, ATPAF2, ATXN10, ATXN3, ATXN7L3B, AURKB, B3GALNT2, B3GALT6, B3GAT3, B9D1, BACC1, BACE1, BAG5, BANF1, BBLN, BBS2, BBS4,
BCAM, BCAT1, BCKDHA, BCL2L13, BCL7A, BEX3, BIN3, BLCAP, BMP1, BMP2, BMP8A, BNIP3L, BOLA1, BPHL, BRD1, BRD9, BRF1, BSN, BTBD2, BTBD6, BTF3L4, BTG1, BTNL9, BUD31, C10orf143,
C12orf43, C12orf60, C1D, C1orf146, C1orf198, C1QBP, C1QTNF6, C22orf39, C2orf76, C6orf62, C6orf89, C8orf48, CA5B, CABIN1, CACNA1C, CALCB, CALM1, CAMK2G, CAMKK2, CAPN5, CARS1, CARS2, CBX5, CBY1, CCAR2,
CCDC134, CCDC25, CCDC77, CCNB1IP1, CCND2, CD46, CD99, CDC42BPB, CDC45, CDCA2, CDCA4, CDCA8, CDH11, CDH15, CDH24, CDK16, CDKN2B, CDPF1, CEBPB, CEBPG, CELSR1, CEMIP2, CENPM, CENPV, CEP170B,
CEP85, CERCAM, CERS1, CERS6, CES3, CFAP263, CHAC1, CHD1L, CHD3, CHMP4B, CHMP7, CHODL, CHST8, CHTOP, CIAO1, CINP, CIRBP, CKS1B, CKS2, CLBA1, CLIC4, CLIP2, CLMP, CLN6, CLU,
CLYBL, CMTM2, CNIH3, CNOT7, CNTN4, CNTROB, COA8, COG2, COL14A1, COL23A1, COL2A1, COL3A1, COL6A1, COL6A2, COLEC11, COPG1, COPS3, COPS7A, COQ4, COQ5, COQ6, COX19, COX20, COX5A, CPNE7,
CPT1A, CPT2, CRCP, CRELD2, CRK, CRKL, CRYL1, CS, CSPG5, CSTF3, CTDNEP1, CTNNA3, CTPS1, CTSB, CTSO, CUX2, CXorf38, CYB561D1, CYB5D1, CYB5D2, CYB5R1, CYB5R3, CYP2J2, CYP2U1, CZIB,
DAAM1, DAZAP2, DBT, DCAF4, DCAF8, DCAKD, DDIT3, DDIT4, DDR2, DDTL, DDX24, DDX42, DENND6B, DERL2, DESI2, DET1, DGCR2, DGCR6L, DHDDS, DHODH, DHRS4, DHRS4L2, DHTKD1, DHX33, DIABLO,
DIS3L, DKC1, DLGAP3, DLST, DMTN, DNAJB1, DNAJB9, DNAJC9, DNAL4, DNLZ, DNPEP, DOCK5, DPH1, DPM2, DPYSL2, DPYSL3, DRD4, DRG2, DVL2, DYNLL1, DYNLL2, DYNLT2B, EAPP, ECH1, ECHS1,
EDA2R, EDC3, EEF1A1, EEF1B2, EEF1G, EFCAB11, EFEMP1, EFNB1, EFR3B, EIF1, EIF1AD, EIF1AX, EIF2B1, EIF2D, EIF2S3, EIF3D, EIF3L, EIF4A1, EIF4A3, EIF4B, EIF4EBP1, EIF4EBP2, EIF4ENIF1, EIF5AL1, ELAC2,
ELMOD3, ELP3, ELP5, EMC6, EMC9, EME1, ENDOD1, ENDOV, ENO2, ENOSF1, ENPEP, ENPP2, ENTPD4, ENTPD5, EP400, EPHA10, EPHX1, EPN2, EPX, ERG28, ERI1, ERLIN1, ERMAP, ERP29, ESCO2,
ESS2, ESYT1, ETFB, EVL, EXT1, EXTL3, F8, FABP5, FAHD2B, FAM120B, FAM120C, FAM149B1, FAM161B, FAM216A, FAM86B1, FBN1, FBXL7, FBXO17, FBXO33, FBXO4, FBXW2, FBXW8, FCAR, FCF1, FCGBP,
FDFT1, FDPS, FGF13, FICD, FKBP10, FKBP11, FKBP9, FKRP, FKTN, FLACC1, FLAD1, FLII, FLRT2, FLRT3, FN1, FN3KRP, FOLH1, FOXO3B, FOXRED2, FRS3, FSAF1, FUCA1, FUS, FXR2, FXYD6-FXYD2,
FYRD1, GABARAP, GABRE, GALC, GALNT2, GALP, GAMT, GAPDH, GARS1, GAS6, GATC, GATM, GCAT, GEMIN2, GEMIN4, GFRA1, GID4, GID8, GIT2, GLE1, GLOD4, GLUL, GMNN, GMPR2, GNGT1,
GNS, GOLGA3, GOLT1A, GPAM, GPAT4, GPATCH2L, GPBP1L1, GPR20, GPT2, GRM6, GRM8, GSKIP, GSTP1, GSTZ1, GTF2H3, GTPBP6, GUCD1, GUK1, H1-10, H2AC20, H2AX, H3-3B, H3C13, H3C7, H4C15,
H6PD, HADHB, HAUS4, HDHD5, HEATR6, HEBP1, HERPUD1, HGSNAT, HMGB2, HMGCL, HMGCLL1, HMGCR, HMGCS1, HMGN2, HPS4, HSD17B3, HSP90AA1, HSPA1B, HSPA8, HSPA9, HTRA1, IARS1, IBA57, IDH2, IDI1,
IER5, IFI27L1, IFITM2, IFRD1, IGFBP3, IGSF1, IL17RA, IL3RA, IMMP2L, IMPG2, INA, ING1, INPP5B, INSIG1, INTS10, INTS9, IPO9, IQCN, IRS4, ISCA2, ISCU, ITGAE, ITPR1, IVD, JUN,
KANSL2, KAT14, KAT8, KCNC3, KCNMA1, KCNQ2, KCTD10, KCTD13, KCTD8, KHDRBS3, KIAA0319L, KICS2, KIF13B, KIF26B, KLC1, KLF10, KLF5, KLF6, KLHDC10, KLHDC2, KLHL12, KLHL22, KLHL28, KLHL3, KLHL42,
KRTAP11-1, L3MBTL2, LAMA2, LANCL2, LARGE1, LDHB, LDLR, LETMD1, LGMN, LIN52, LINS1, LIPT2, LKAAEAR1, LLGL1, LMF2, LONRF1, LOXL2, LRP11, LRRC37A3, LRRC8D, LTA4H, LTB4R, LY6G6F, LYRM9, LZTS1,
M6PR, MAF, MAGED1, MAN2B1, MANBA, MANBAL, MAP2K4, MAP6D1, MARS1, MARVELD1, MAT2A, MBLAC2, MBTPS1, MCPH1, MDH2, MDK, MDP1, MECR, MED11, MED23, MED29, MED31, MED6, MED9, MEOX2,
METAP1, METTL1, METTL16, METTL17, METTL3, MEX3B, MGST1, MINPP1, MIS12, MIURF, MKRN2, MKS1, MLEC, MMAA, MMP16, MMP24OS, MOAP1, MORN4, MPRIP, MPV17, MRM2, MRM3, MRPL10, MRPL17, MRPL24,
MRPL40, MRPS11, MRPS18B, MRPS26, MRPS27, MRPS33, MSMO1, MTCL2, MTERF2, MTG1, MTG2, MTHFD1, MTHFD2, MTMR9, MTRR, MTX1, MVK, MXRA7, MYBBP1A, MYD88, MYH10, MYL6, MYL6B, MYOM2, NAA38,
NALCN, NBDY, NCAPG, NCBP3, NCOA3, NDEL1, NDRG1, NDUFA10, NDUFA6, NDUFS2, NDUFV1, NECAP1, NEFL, NEFM, NEIL2, NEK9, NELL1, NELL2, NENF, NEURL4, NFYA, NFYB, NGDN, NGFR, NGRN,
NHSL1, NID2, NIPAL3, NIPSNAP1, NLGN2, NLRP4, NME4, NOM1, NOP53, NOP56, NOPCHAP1, NPC2, NPTX2, NPTXR, NR2C2AP, NRBP1, NSMCE1, NT5DC3, NT5M, NTN1, NUCKS1, NUDCD3, NUDT1, NUDT3, NUP88,
NUTM2D, NXN, NXPH4, OBSCN, OGA, OPN3, OR2B6, OS9, OSGEP, OTX2, OVCA2, OXCT1, PABPC4, PABPN1, PACC1, PACRGL, PACSIN2, PAFAH1B1, PANX2, PARP1, PARVB, PBLD, PCBD2, PCBP2, PCCB,
PCDH10, PCDH17, PCK2, PCM1, PCMTD2, PCNX2, PCP4L1, PCYOX1L, PCYT2, PDCD11, PDCD6, PDHA1, PDLIM2, PDPR, PEBP1, PELP1, PEMT, PES1, PEX26, PEX7, PFAS, PFDN5, PFN1, PGBD5, PGK1,
PGLS, PHB2, PHF20, PHF5A, PHGDH, PI4K2A, PIGH, PIGL, PIK3R3, PINX1, PIP4K2B, PITHD1, PITPNA, PITPNB, PLAGL1, PLBD2, PLD6, PLEKHB2, PLEKHG4B, PLEKHH1, PLXNB2, PMM1, PNMA1, PNPLA8, PNPO,
POFUT1, POLD2, POLE3, POLR1A, POLR1B, POLR1E, POLR2A, POLR3B, POLR3D, POLR3GL, PPIA, PPIL2, PPM1F, PPP1R12C, PPP1R13B, PPP1R3B, PPP2R2A, PPP6R2, PPY, PRDM4, PRKAB1, PRKAB2, PRKAG1, PRMT5, PRPF31,
PRPF8, PRPSAP2, PRRC1, PRRX1, PRTFDC1, PSAT1, PSEN1, PSEN2, PSMB4, PSMB6, PSMD5, PSMD9, PSMG3, PSPH, PTCHD1, PTGER4, PTK2B, PTP4A3, PTPN18, PTPRS, PTPRU, PTPRZ1, PXMP2, PYGL, PYROXD1,
QDPR, R3HCC1, R3HDM2, RAB2B, RAB39B, RAB3C, RAB5B, RABL2B, RACGAP1, RAD52, RAMP2, RAN, RANBP1, RBBP7, RBFOX2, RBM10, RBM23, RBM5, RBM8A, RBSN, RBX1, RCBTB2, RCOR1, RDH5, REEP4,
RETSAT, RFC2, RGS16, RGS2, RGS3, RHBDD1, RHBDF2, RHNO1, RHOB, RIN3, RIPPLY2, RMDN3, RNASE7, RNASET2, RNF135, RNF185, RNF31, RNF34, RNF41, RNPEP, RPAIN, RPH3AL, RPL10A, RPL12, RPL13A,
RPL14, RPL15, RPL18, RPL19, RPL21, RPL22L1, RPL26, RPL28, RPL29, RPL3, RPL35, RPL36A, RPL37A, RPL39, RPL4, RPL41, RPL5, RPL6, RPL7, RPL7A, RPL8, RPLP0, RPS12, RPS14, RPS19,
RPS21, RPS24, RPS29, RPS3, RPS4X, RPS5, RPS6KA2, RPS6KL1, RPS8, RPS9, RRP7A, RRP8, RSAD1, RSPH3, RSRC2, RSRP1, RTCB, RTL10, RTL4, RTN1, RTN4R, RUNX1T1, RXYLT1, RYR1, RYR2,
SACK1H, SAMSN1, SAP30, SAP30BP, SARAF, SARS1, SAT2, SCARB1, SCARF2, SCD, SCIN, SCN9A, SCO1, SDC2, SDHA, SECISBP2, SEL1L, SELENOS, SEMA5B, SEMA7A, SENP3, SENP8, SERPINE2, SESN2, SFRP1,
SGCD, SGPL1, SGSM1, SGSM2, SH3PXD2B, SH3YL1, SHISA2, SHMT1, SHMT2, SHPK, SIVA1, SKIC8, SLC16A3, SLC16A9, SLC1A4, SLC1A5, SLC24A4, SLC25A1, SLC25A3, SLC25A37, SLC25A6, SLC2A11, SLC30A1, SLC35D1, SLC38A1,
SLC39A14, SLC39A9, SLC43A2, SLC47A1, SLC6A13, SLC6A17, SLC6A8, SLC6A9, SLC7A1, SLC7A11, SLC7A2, SLC7A5, SLC8B1, SLC9A1, SLCO2A1, SLIT3, SLPI, SMARCB1, SMARCD1, SMC1A, SMCR8, SMG6, SMG9, SMIM10L1, SMIM14,
SMPD3, SMYD4, SNAP25, SNCG, SNRPC, SNRPE, SORBS1, SORBS3, SOX10, SOX11, SOX4, SOX7, SOX9, SPAG7, SPARC, SPATA45, SPATA7, SPECC1L, SPON1, SPOUT1, SPRYD3, SPTAN1, SPTLC2, SQLE, SRD5A1,
SREBF2, SRRD, SRSF10, SRSF6, ST13, ST3GAL3, STAC3, STAT5A, STC1, STC2, STING1, STK31, STMN3, STOML1, STOX1, STRADA, STX16, SULT1A1, SULT1C4, SULT4A1, SUMF2, SUPT16H, SURF1, SYAP1, SYT14,
TADA2A, TAF12, TAF15, TARS2, TARS3, TAX1BP3, TBC1D16, TCEANC, TCN2, TCTN2, TDP1, TECPR2, TEDC1, TENM3, TENM4, TERF2IP, TERT, TEX14, TFB1M, TFCP2, TFIP11, THAP10, THEM4, THNSL1, THOC5,
THRAP3, THSD4, THSD7A, THSD7B, TICRR, TIGAR, TIMELESS, TIMM10B, TIMM22, TIMP3, TKFC, TLN2, TM7SF2, TM7SF3, TMBIM6, TMED10, TMED8, TMEM106C, TMEM132B, TMEM134, TMEM141, TMEM143, TMEM145, TMEM163, TMEM167B,
TMEM179, TMEM184C, TMEM220, TMEM242, TMEM254, TMEM256, TMEM267, TMEM268, TMEM39B, TMEM79, TMEM87A, TMEM97, TMSB4X, TMTC2, TNFRSF10A, TNFRSF10B, TNFRSF10D, TNFRSF13C, TNKS, TNXB, TOM1, TOM1L2, TOP3A, TOR3A, TP53,
TPD52L2, TPI1, TRA2A, TRA2B, TRAPPC1, TRAPPC4, TRHDE, TRIAP1, TRIB1, TRIM16, TRIM28, TRIM35, TRIM36, TRIM4, TRIM62, TRIM66, TRIOBP, TRMT9B, TSC22D3, TSEN15, TSPO, TSPYL2, TSR1, TSTD1, TTC17,
TTC19, TTC5, TTC8, TTLL1, TTLL10, TTLL11, TTPAL, TTYH2, TUBE1, TUBGCP5, TUFT1, TULP3, TUSC3, TVP23B, TVP23C-CDRT4, TXLNA, TXN2, TXNDC12, TXNDC5, TXNIP, TXNL4B, UBB, UBE2C, UBE2G1, UBE2I,
UBE2Z, UBE3B, UBR7, UCP2, ULBP1, UNC119B, UNC13A, UNC5D, UNG, UQCR10, UROD, USP11, USP36, UXT, VAMP1, VAMP2, VAPB, VEGFA, VIPAS39, VMA22, VPS33A, VPS37A, VPS45, VPS53, VSIG2,
VSTM4, VTI1B, WARS1, WARS2, WDR19, WDR54, WDR91, WSB1, XBP1, XPNPEP3, XPO7, XRCC6, YARS1, YBEY, YPEL1, YWHAE, YWHAH, ZBED6, ZBTB11, ZBTB35, ZC3H10, ZC3H6, ZCCHC24, ZFAND2A, ZFAND4,
ZFP69B, ZFYVE1, ZFYVE21, ZKSCAN1, ZNF141, ZNF17, ZNF18, ZNF2, ZNF26, ZNF268, ZNF286A, ZNF287, ZNF30, ZNF329, ZNF354C, ZNF417, ZNF419, ZNF425, ZNF532, ZNF544, ZNF547, ZNF548, ZNF551, ZNF596, ZNF619,
ZNF691, ZNF74, ZNF76, ZNF772, ZNF784, ZNF789, ZNF837, ZNF839, ZNF84, ZNF850, ZNF862, ZNF875, ZNF880, ZNHIT6, ZRSR2, ZSCAN18, ZSWIM7, ZZEF1, ZZZ3

Study: GSE158834
